3d CPA
Rattus norvegicus, Enrichr library TG GATES 2020

Set type: genes differentially expressed in rat or human cells and tissues after a compound
Resource: https://toxico.nibiohn.go.jp/english/

Genes (469):
Abhd5, Acbd5, Acox3, Actn3, Acvr1, Acy3, Adam18, Adamts9, Adcy5, Adprm, Akr1c12, Akr1d1, Alas2, ALDR5, Alox15, Ammecr1l, Amn1, Ankrd13c, Anxa8, Appbp2, Arhgap12, Arhgap6, Arhgef10l, Arhgef26, Armcx1,
Arrdc3, Asph, Asrgl1, Tat, Ate1, Atosa, Atp11c, Atp1b1, Atp8a1, Avl9, Baiap2, Bbs5, Bfar, Borcs5, Brd10, Ca2, Cadm4, Camk1g, Cant1, Casp8ap2, Cav2, Cbfa2t3, Cbx1, Ccdc134, Ccdc137,
Ccdc25, Ccng2, Cd302, Cd37, Cd5l, Cdadc1, Cdc73, Cdh2, Cdkn2aip, Cebpg, Cenpw, Cep95, Cfh, Cfhr1, Chac2, Chd7, Chn2, Chrna6, Clcnka, Cldn10, Clec14a, Clec1b, Clec9a, Cnksr1, Cnot7,
Cntn1, Cobll1, Col13a1, Col26a1, Cops2, Coro1a, Cpne7, Cpox, Cpxm2, Crebzf, Csrnp2, Ctse, Cxcl10, Cxcl9, Cxcr2, Cyp20a1, Cyp4v3, Cyrib, Dcm5, Dcun1d5, Ddx21, Ddx50, Dhx36, Dhx40, Dimt1,
Dnajb12, Drgx, Dtwd2, Dusp7, Dyrk2, Efcab7, Efna1, Eif1a, Eif2a, Eif3a, Elapor1, Eps8, Exph5, Ezr, Fabp5, Fasn, Fbxl8, Fbxo30, Fcmr, Fgd2, Fmo5, Fmr1, Fn3k, Fn3krp, Fndc3a,
Foxn2, Fpgt, Frmd5, Frzb, Fxr1, Fyttd1, Fzd1, Gabpa, Galk2, Gas5, Gatm, Gclm, Ggnbp2, Ggps1, Ggt7, Glis2, Glyatl2, Gpam, Gpcpd1, Gspt2, Gucy1b1, H2AW, Hbb-b1, Hdc, Hey1,
Hnrnpll, Hs2st1, Hykk, Iars1, Id2, Id3, Id4, Ifnar1, Ift70b, Igll2, Igtp, Ikzf5, Il9r, Immp1l, Insig1, Irf1, Jund, Kcnab2, Kdm6a, Kif11, Klf10, Klf6, Klhl24, Klrk1, Krit1,
Ktn1, L1cam, Lap3, Larp4b, Lce3d, Lgalsl, Lin54, LOC100912031, LOC100912093, LOC100912167, LOC102549942, LOC102550246, LOC102553942, LOC102555377, Loxl1, Lpar6, Lrrc57, Lsm8, Lsmem2, Ltv1, Lurap1l, Maf1, Magi3, Mal2, Mamstr,
Mapk1ip1l, Mapt, Mbip, Mbtd1, Mcts2, Mcur1, Mdfic, Me1, Med1, Meis2, Mertk, Mettl15, Mex3b, Mfap3, Mlana, Mmd, Mmut, Mplkip, Mpzl2, Mrgprf, Mrps18c, Msantd4, Msln, Mtap, Mtmr4,
Mtmr6, Mtx2, Mzt1, Nampt, Nbn, Ndfip2, Nedd4l, Nek1, Nfkbia, Cbfb, Nhsl2, Nmnat3, Npy5r, Nr1d2, Nr2f2, Nr5a2, Nrarp, Nudcd1, Nudt12, Nup153, Nup62cl, Odf2l, Osgin2, Otud1, P2rx5,
P2ry1, Pabir1, Paip1, Palmd, Papolg, Paqr9, Pard3, Pbrm1, Pcmtd2, Pcnp, Pcnx4, Pdcd4, Pdcl1-ps1, Pde4b, Pdgfrb, Pggt1b, Pgm2l1, Pgpep1, Phf14, Phlpp1, Pigy, Pik3c2a, Pklr, Pkp1, Plpp3,
Plpp4, Pnisr, Pnpla8, Pnrc2, Polm, Ppat, Prdm10, Prl4a1, Prorsd1, Prpf4b, Psmc6, Pstpip1, Ptprj, Ptprs, Rab6b, Rapgef4, Rasd2, Rbis, RBM12B1, Rbm44, Rbms1, Rdh14, Reps2, RGD1559600, Rhpn2,
Rimoc1, Rin2, Riok2, Ripk2, Rnase12, Rnd3, Rnf112, Rnf141, Rnf170, Rnls, Rnpc3, Rsad2, Rsl24d1, RT1-CE16, Rwdd3, Samd4b, Scaf11, Sclt1, Scyl3, Sec24b, Sec63, Selenop, Sell, Senp7, Serac1,
Serpina7, Serpinb9, Sfpq, Sh3bp5, Sh3yl1, Shb, Shroom1, Siah1, Siglecf, Simc1, Slc12a3, Slc14a2, Slc22a4, Slc24a4, Slc25a15, Slc25a25, Slc2a6, Slc30a10, Slc30a7, Slc34a2, Slc37a1, Slc44a4, Slc9d1, Slco1a4, Slitrk1,
Smarca5, Smc4, Smim8, Smpdl3b, Snapc5, Sowahc, Sox4, Spag9, Spart, Sphk1, Spindoc, Spire1, Sppl2a, Spry2, Srp54a, Ssbp1, Sstr1, Steap4, Strn, Syap1, Syncrip, Tacstd2, Taf1, Tasor, Tbc1d15,
Tbc1d8b, Tceal1, Tcerg1, TCPM1, Tead2, Tef, Tent2, Tfpi2, Tgs1, Timm8a1, Tiparp, Tm2d1, Tmed7, Tmem131, Tmem263, Tmem38b, Tmem68, Tnfaip2, Tnfrsf8, Tnpo1, Tnrc6a, Tob2, Togaram1, Tollip, Tom1l2,
Topbp1, Tp53inp1, Tpm3, Tpr, Trim23, Trim36, Trim47, Trmt10b, Trpm7, Trpv5, Tsc22d2, Tspan2, Tusc3, Tut4, Ube2d1, Ube2d3, Ube2h, Ube2s, Ube2v2, Ube3a, Ubn1, Ubr1, Ubr3, Ubxn8, Ufl1,
Usp25, Usp46, Utp15, Vcl, Vom2r53, Vps13b, Vps37a, Vwa8, Wac-ps1, Wapl, Washc4, Wasl, Wdfy1, Wfdc2, Wipf1, Wipi1, Wtap, Wwc2, Wwp1, Yars2, Zbtb21, Zbtb34, Zbtb38, Zcchc24, Zfp207,
Zfp236, Zfp280d, Zfp281, Zfp292, Zfp322a, Zfp512b, Zfp518a, Zfp654, Zfp655, Zfp667, Zfp68, Zfp758, Zfp770, Zfp780b, Zfp869, Zkscan1, Zmym4, Znrf3, Zscan12
